AC-65-TK51_0.01uM
Homo sapiens, Harmonizome dataset NIBR DRUG-seq U2OS MoA Box Gene Expression Profiles

Dose=0.01uM, NS-398, Cyclooxygenase-2 Inhibitors targeting SC5D (Novartis, 4553)

Link: https://pubchem.ncbi.nlm.nih.gov/compound/4553
Set type: drug perturbation
Association: gene-drug perturbation associations by differential expression of gene following drug perturbation
Measurement: gene expression by RNA-seq

Increased expression (2):
BUD31, PPDPF
